Set: Amsacrine_NCI-H1792
Species: Homo sapiens
Database: Harmonizome dataset Tahoe Therapeutics Tahoe 100M Perturbation Atlas
Description: Amsacrine perturbation in NCI-H1792 cell line (Tahoe Therapeutics)
Set type: drug perturbation
Association: gene-drug perturbation associations by differential expression of gene following drug perturbation
Measurement: gene expression by RNA-seq

Increased expression (100):
SOD2, HIVEP2, SMAD3, SIPA1L1, SDK1, TGM2, ABTB2, GPRC5A, FTH1, EFNA5, FAM20C, EEF2, EGFR, MYC, NHS, NAV2, ATXN1, INTS6, MYH9, PLEC, GALNT18, SEPTIN9, VEGFA, HMGA2, PMEPA1,
GFPT2, AGAP1, IFI44L, PPFIBP1, MYO10, MAML3, DHRS3, HDAC4, SHB, IMMP2L, ECE1, ZNF638, KSR1, DOCK5, LHFPL2, RUNX1, CEP250, LAMC1, EEF1A1, RAD51B, LRMDA, CCSER1, ADAMTS14, MX1, ITPR2,
MCL1, KYNU, PFKFB3, MAGI2, NABP1, STK38L, CRIM1, ZC3H12C, TRIO, NEDD4L, RFFL, MAD1L1, NRG1, CAPRIN2, RNF213, FLNA, GLS2, PTK2, MIPOL1, DCBLD2, ZEB1, FAM219A, ZSWIM6, NOTCH2, BACE2,
OAS3, MCTP1, PDLIM5, NCOR2, ITGA2, GYS1, RDH10, GPHN, EFCAB13, HIVEP3, FLRT2, DYNC1H1, KIAA1217, RARB, SLIT2, TNIP1, HEATR5A, MAML2, ITPR3, DOCK4, GAREM1, PRKCE, ASCC3, ARHGAP26, IRAK2

Decreased expression (100):
TMSB10, VIM, GAPDH, FTL, NAMPT, PTMA, S100A6, HSP90B1, TFPI2, TIMP1, GOLGA4, HSPA5, CXCL8, EIF1, TPT1, ZMYND8, LRRFIP1, SERPINE2, RAB1A, LOX, CD55, PTPN12, LMAN1, FN1, PDE4D,
DPYD, CYP1B1, WSB1, CD44, B2M, RPLP1, RPL35A, RPS19, STC1, MT2A, ABCA1, SCD, TM4SF1, BTG1, ARHGAP5, IER3, AKAP13, RBM39, RPS21, ENO1, ZFP36L1, RICTOR, S100A10, IQGAP1, RPL34,
NDRG1, USP34, MEF2A, SERPINE1, GPC6, RIOK3, ITPR1, PRRC2C, MARCKS, PSD3, EGR1, RAP1B, DDIT3, RPLP2, ERO1A, KDM3A, RABGEF1, TMSB4X, PNRC1, OSMR, SEMA3A, NPC1, RPL32, LGALS1, PGK1,
APBB2, KPNB1, SOX4, GCC2, RPS24, SNX9, NPEPPS, NAP1L1, IFI6, ARL4C, RPS8, KHDRBS1, DLG1, CAMK1D, COXFA4L3, LOC102724023, AKAP12, RPL36, IFI16, SLC38A1, CNOT2, OXSR1, RPS6, RBPJ, ENO2
